# Striatum Protein Module pM11 (Greenyellow) PMID26900923

Organism: Homo sapiens
Source: Enrichr library HDSigDB Human 2021
Set type: gene signatures collected for Huntington's disease research
Resource: https://www.hdinhd.org/

Genes (204):
DLC1, EFHD2, ASRGL1, KHK, KHSRP, SARNP, NDUFV3, SCLY, ARHGAP27, CORO1A, LDHB, UQCRC1, IRGQ, PLCL1, HK1, MBP, ATP1A1, ETFB, PRDX1, DNPH1, MACROH2A2, CBS, RPL18A, ARHGAP23, SNAP29,
MDH1, MT2A, WDR5, MT1X, NPY5R, PAK3, ZNF428, GAPDH, ACTG1, NSF, SYN1, EZR, HSPA8, ENO2, COX17, CLASP1, SLC44A1, SUN2, STK3, MEGF8, PDHA1, TAB1, ANK3, TKT, ANKRD13A,
SH3GLB2, PRDX5, PPIA, ACOT13, NEFM, HDLBP, ALDOA, SNRPA1, BCAT2, MDH2, EDIL3, PHGDH, HNMT, NDUFAF2, MOG, UQCRC2, TRIM25, REXO2, ATP1A3, TMSB4X, RNF113A, OLIG1, MTHFD1, MYH10, ZFAND6,
REPS1, IGSF8, NRIP2, MTHFSD, SNCA, GLUL, HARS1, SEC14L2, ALDOC, LIN7A, SNU13, PAK2, TUBA1A, DHRS4, SDCBP, PLP1, MME, ATP5F1B, FXYD7, G6PD, THOP1, FIS1, SPTAN1, TUBA1B, ENO1,
COA6, SERAC1, MSH6, CTCF, DOCK10, NAA30, CORO2A, CAMSAP3, LIMCH1, PRKCD, ETNPPL, FAM222B, CLTC, RPL19, GPSM2, DPYSL5, FGD5, TEX2, CASKIN1, N4BP1, HSPA5, NSFL1C, AKR1A1, GNAO1, CCT5,
HBB, SUCLG1, HCN4, GSTP1, OTUD4, NDUFA7, TUBB4B, CTTN, VILL, ANKRD34B, CNP, RPS14, TUBB2A, INA, CS, PRODH, PKM, IQSEC3, NEFH, SNX12, ITM2B, AHCYL1, PFN2, NFX1, RAC1,
GNB2, GFM2, CELF1, HOOK2, PDHA2, ALDH5A1, HBD, DHRS4L2, EFNB3, NDEL1, CCS, CACNB1, BLOC1S1, ZC2HC1A, NECAP1, TPI1, UBE2V2, PCDH17, GPD1L, CSTF1, GPX1, MAN2C1, COX5B, SIRT5, ATP5F1D,
GCA, PGAM1, TBC1D25, EIF6, TFAM, PPFIBP1, FHL1, NEFL, CBX1, UGP2, NDUFA2, TXNDC17, STUB1, PRDX3, SRSF12, PGAM4, RPS12, OAT, CRAT, TRIM2, HMGB2, CHCHD7, DPYSL2, ARHGAP21, PPIL4,
PPM1B, ZFYVE19, RPS5, DHRS4L1

Study: PMID:26900923
